Gene list: CPC018 NPC 24H-nsc 632839 hydrochloride-10.0
Species: Homo sapiens
Database: Enrichr library LINCS L1000 Chem Pert
Set type: genes differentially expressed after treatment with a drug or compound
Resource: https://clue.io/

Up-regulated or higher (128):
- AAGAB (alpha and gamma adaptin binding protein)
- ABAT (4-aminobutyrate aminotransferase)
- ABCA1 (ATP binding cassette subfamily A member 1)
- ABHD4 (abhydrolase domain containing 4, N-acyl phospholipase B)
- ADK (adenosine kinase)
- ADRA2A (adrenoceptor alpha 2A)
- ANK2 (ankyrin 2)
- ANKRD12 (ankyrin repeat domain 12)
- AOX1 (aldehyde oxidase 1)
- APIP (APAF1 interacting protein)
- APOA1 (apolipoprotein A1)
- APOOL (apolipoprotein O like)
- ARHGEF16 (Rho guanine nucleotide exchange factor 16)
- ARID4B (AT-rich interaction domain 4B)
- ASB4 (ankyrin repeat and SOCS box containing 4)
- ASPN (asporin)
- ATF2 (activating transcription factor 2)
- ATP2A3 (ATPase sarcoplasmic/endoplasmic reticulum Ca2+ transporting 3)
- ATP6V0E1 (ATPase H+ transporting V0 subunit e1)
- BCAN (brevican)
- BIK (BCL2 interacting killer)
- BMP3 (bone morphogenetic protein 3)
- BTN3A3 (butyrophilin subfamily 3 member A3)
- CACNB2 (calcium voltage-gated channel auxiliary subunit beta 2)
- CASKIN2 (CASK interacting protein 2)
- CASP1 (caspase 1)
- CCKAR (cholecystokinin A receptor)
- CCR3 (C-C motif chemokine receptor 3)
- CD4 (CD4 molecule)
- CD40 (CD40 molecule)
- CD81 (CD81 molecule)
- CEP97 (centrosomal protein 97)
- CLCNKB (chloride voltage-gated channel Kb)
- CLN3 (CLN3 lysosomal/endosomal transmembrane protein, battenin)
- CRAT (carnitine O-acetyltransferase)
- CTBP2 (C-terminal binding protein 2)
- CTTN (cortactin)
- DDX60 (DExD/H-box helicase 60)
- DTL (denticleless E3 ubiquitin protein ligase adapter)
- DYNC1LI2 (dynein cytoplasmic 1 light intermediate chain 2)
- EDA2R (ectodysplasin A2 receptor)
- EDEM3 (ER degradation enhancing alpha-mannosidase like protein 3)
- EIF6 (eukaryotic translation initiation factor 6)
- EP300 (EP300 lysine acetyltransferase)
- ERAP1 (endoplasmic reticulum aminopeptidase 1)
- ERG (ETS transcription factor ERG)
- ESR1 (estrogen receptor 1)
- ETF1 (eukaryotic translation termination factor 1)
- FBLN2 (fibulin 2)
- FKBP1A (FKBP prolyl isomerase 1A)
- FLNA (filamin A)
- FMR1 (fragile X messenger ribonucleoprotein 1)
- FOXC2 (forkhead box C2)
- GFI1 (growth factor independent 1 transcriptional repressor)
- GNAT1 (G protein subunit alpha transducin 1)
- GNL3L (G protein nucleolar 3 like)
- GPD2 (glycerol-3-phosphate dehydrogenase 2)
- GSAP (gamma-secretase activating protein)
- HEMK1 (HemK methyltransferase 1, mitochondrial release factors N(5)-glutamine)
- HUS1 (HUS1 checkpoint clamp component)
- IFT81 (intraflagellar transport 81)
- IGKC (immunoglobulin kappa constant)
- INHBE (inhibin subunit beta E)
- IQSEC3 (IQ motif and Sec7 domain ArfGEF 3)
- ISL1 (ISL LIM homeobox 1)
- ITGA2B (integrin subunit alpha 2b)
- ITGB5 (integrin subunit beta 5)
- ITGB6 (integrin subunit beta 6)
- ITGBL1 (integrin subunit beta like 1)
- ITIH3 (inter-alpha-trypsin inhibitor heavy chain 3)
- IVD (isovaleryl-CoA dehydrogenase)
- JAK2 (Janus kinase 2)
- KCNMA1 (potassium calcium-activated channel subfamily M alpha 1)
- KDM5B (lysine demethylase 5B)
- KIF17 (kinesin family member 17)
- KRT84 (keratin 84)
- LETM1 (leucine zipper and EF-hand containing transmembrane protein 1)
- LMCD1 (LIM and cysteine rich domains 1)
- MAP2K2 (mitogen-activated protein kinase kinase 2)
- MEIS3P1 (Meis homeobox 3 pseudogene 1)
- MELK (maternal embryonic leucine zipper kinase)
- MTMR7 (myotubularin related protein 7)
- NBR1 (NBR1 autophagy cargo receptor)
- NCR3 (natural cytotoxicity triggering receptor 3)
- NPEPL1 (aminopeptidase like 1)
- NPHS1 (NPHS1 adhesion molecule, nephrin)
- NPR1 (natriuretic peptide receptor 1)
- NPY (neuropeptide Y)
- NQO2 (N-ribosyldihydronicotinamide:quinone dehydrogenase 2)
- NR0B1 (nuclear receptor subfamily 0 group B member 1)
- NR0B2 (nuclear receptor subfamily 0 group B member 2)
- NRF1 (nuclear respiratory factor 1)
- NTRK2 (neurotrophic receptor tyrosine kinase 2)
- PDE4DIP (phosphodiesterase 4D interacting protein)
- PIGF (phosphatidylinositol glycan anchor biosynthesis class F)
- PKLR (pyruvate kinase L/R)
- PODNL1 (podocan like 1)
- POLG2 (DNA polymerase gamma 2, accessory subunit)
- POLR1HASP (POLR1H antisense, pseudogene)
- PPP1CC (protein phosphatase 1 catalytic subunit gamma)
- PTH (parathyroid hormone)
- PTK2B (protein tyrosine kinase 2 beta)
- REEP4 (receptor accessory protein 4)
- RHOV (ras homolog family member V)
- RPA1 (replication protein A1)
- RPUSD2 (RNA pseudouridine synthase domain containing 2)
- RREB1 (ras responsive element binding protein 1)
- RRS1 (regulator of ribosome synthesis 1)
- SNX11 (sorting nexin 11)
- SOX11 (SRY-box transcription factor 11)
- TBXA2R (thromboxane A2 receptor)
- TCF12 (transcription factor 12)
- TCF3 (transcription factor 3)
- TDRD3 (tudor domain containing 3)
- TFCP2 (transcription factor CP2)
- TMPRSS3 (transmembrane serine protease 3)
- UTP14A (UTP14A small subunit processome component)
- WNT7A (Wnt family member 7A)
- WSB1 (WD repeat and SOCS box containing 1)
- WSB2 (WD repeat and SOCS box containing 2)
- ZNF10 (zinc finger protein 10)
- ZNF839 (zinc finger protein 839)
- ZNF84 (zinc finger protein 84)
- ZNF93 (zinc finger protein 93)
- ZNHIT1 (zinc finger HIT-type containing 1)
- ZNRF4 (zinc and ring finger 4)
- ZP2 (zona pellucida glycoprotein 2)
- ZRSR2 (zinc finger CCCH-type, RNA binding motif and serine/arginine rich 2)

Down-regulated or lower (132):
ACADL ACSF2 ADAMTS6 ADGRE5 AGRN ALDH18A1 ALDH4A1 ALDH7A1 APLNR APMAP APOC4 ARF5 ARHGAP28 ARPP19 ASGR2 ASIC3 ASPH ATG12 BCAT2 BMP1 BNIP3L C1GALT1 C1orf21 C1QBP C1QL1
CA12 CACFD1 CACYBP CADM4 CALM3 CALML5 CALR CASP7 CCL18 CDC14B CDC25A CDC25B CENPN CHD9 CIAO3 CLTCL1 CNN3 CNOT6 CNPY2 COL14A1 COL6A1 COX11 CPSF7 CRK CRYBB1
CSE1L CSPG5 CTNND1 CYBB CYP1A1 DBT DDR1 DFFB DHRS2 DOCK5 DOK4 DPT DTNB DUS1L EAF2 ECPAS EEF1D EPS8 EPX ESRRA EXOC7 FAM149B1 FAXDC2 FETUB GAPDH
GBE1 GDPD5 GRN HEPH HFE HLA-DRA HNF4A IKBKE IL17RC ILRUN ITGB3 JADE2 KDM5A KIAA0319L KIFBP LINC00574 LINC01558 MAP4K5 METRN MYL9 NAXD NGRN NOL3 NPBWR2 NQO1
NR2F6 NR3C2 PGRMC1 PMM2 PMP22 PMPCA PNLIPRP2 PSMD2 RAB27A RAI14 RARB RPL39L SCAND1 SENP6 SINHCAF SKP1 SLC1A1 SLC35F2 SRC ST3GAL6 STX1A TBP TGFBR2 TIMM17B TMA16
TMEM230 TMEM243 TNFRSF21 VPS28 ZNF79 ZNF821 ZNF862
